Organism: Homo sapiens
Source: Enrichr library Proteomics Drug Atlas 2023
Set type: proteins whose abundance changes after treatment with a compound
Resource: https://www.nature.com/articles/s41587-022-01539-0

Up-regulated or higher (145):
ABCC9, ABCF1, ABHD2, ABHD4, ADGRL1, AJUBA, ANAPC11, ANKRD12, ANKRD13B, ASB13, ATF6B, AXIN2, BAHCC1, BAIAP2, BCLAF3, BSDC1, CABLES2, CCDC82, CCDC85B, CCDC90B, CCN3, CCNF, CDKN3, CENPH, CEP72,
CHCHD4, CLTCL1, CMC4, COMMD9, COQ4, COX19, DAP, DCLRE1A, DHRS2, DNAAF2, DOHH, DPY19L2, DST, DXO, E2F7, EFCAB7, ELF2, ELMO1, ENTPD7, FABP6, FAM111A, FAM117B, FAT4, FBF1, FBXW7,
FDFT1, GAS2L1, GINS2, GNAZ, GSE1, GTF2A2, H3-3A, HFE, HOXA10, HSPA8, IFIT1, INAVA, ING3, INVS, KCNAB1, KIF26A, KLHL9, LTBP1, MAGEA6, MAN2A2, MGMT, MIMS2, MLXIPL, MNT, MPHOSPH9,
MSH5, MSRB2, NBPF20, NFKBIA, NGFR, NIPSNAP3A, NLGN2, NPDC1, NRM, ODC1, ONECUT2, ORMDL1, OSBPL7, PCBD1, PCBD2, PCLO, PEX7, PKNOX1, PLSCR1, POMT1, PRIMPOL, PRKCQ, PROS1, PRRX2, PRXL2C,
RAB11FIP4, RAB30, RBMS1, REEP1, RNF130, RNF6, RPE, RSAD1, RTL8C, SCNN1A, SELENOF, SEZ6L2, SGSH, SGSM1, SIK2, SLC39A4, SMO, SP140L, SUCO, TECPR1, TIMM10B, TLL2, TMEM231, TMEM40, TMEM64,
TMPO, TREX1, TRIB3, TRIM15, TSPAN3, TTPA, UNC13D, UQCR10, VCF1, ZBTB4, ZC3H6, ZFP30, ZNF107, ZNF174, ZNF431, ZNF446, ZNF567, ZNF594, ZNF814, ZNHIT1

Down-regulated or lower (144):
ANKEF1, ANKS6, AP1S3, ARHGEF3, ARHGEF35, ARL14EPL, ARL6IP1, ATG13, ATP5PF, B4GALNT1, B4GALT5, BET1L, CASKIN1, CCDC9B, CDC37, CEMIP, CLN8, CMTM6, CNBP, CNNM1, CPA4, CRABP2, CTDSPL, CXXC5, DALRD3,
DBNL, DCLRE1C, DHRS3, DNAH2, DNM1, DOCK11, DUSP5, E2F8, EIF2B4, ENTPD2, EPB41L1, ERCC8, F2RL1, FGB, GATA6, GEM, GGACT, GID8, GLS, GON7, GPBP1L1, GPD1, GPRC5A, GREB1, HAPLN3,
HAS3, HEMK1, HMBOX1, HMGCR, ICAM5, IFI30, IGFN1, INO80D, IRAK2, ITFG2, ITGB8, JAG1, KDELR2, KLF5, KLHL5, KLK6, KMT2B, LTBP3, LYSMD3, MCPH1, MED30, MEX3C, MGLL, MYBPC1, NAA50,
NECAB3, NFE2L1, NOS3, NPHP3, NRIP1, PALM3, PCMTD1, PDIA4, PGGHG, PGPEP1, PHLDB3, PIP, PKHD1, PLAUR, PLEKHA8, PLEKHG5, PPP2R2D, PXN, RAB20, RABEP2, RANBP17, RCOR1, REV3L, RFX3, RGN,
RGS19, RNF13, ROS1, RPAIN, SARAF, SASH1, SATB1, SEC14L1, SELENOW, SEMA6B, SERPINE1, SET, SGSM3, SH2D5, SH3BGRL2, SMAP1, SPATA2L, SPTA1, SPTB, ST6GAL1, STAMBPL1, SUPT4H1, TBC1D32, TFCP2L1, TM2D3,
TMEM129, TNFRSF12A, TNFSF9, TNNI3, TRIM29, TSTD1, TTN, TTPAL, ULBP1, VPS13A, XRCC5, ZBTB3, ZNF100, ZNF114, ZNF239, ZNF280B, ZNF282, ZNF566, ZNF696

Gene set: AM095
